SEPTIN2
Homo sapiens, CM4AI KOLF21J CRISPRi Gene Perturbation Atlas, Harmonizome

Up-regulated genes (196):
ABCA13, ACER1, ACSM2B, ADAD2, ADGRE1, ALOX5AP, ALX4, ANKMY2, ANKRD60, ANTXRL, ANXA1, APOC2, APOL1, ARL17B, ASB12, ASB17, ASCL2, ATOSA, ATP13A4, AVPR1B, BMAL1, BSX, C17orf113, C1orf141, C3AR1,
CAPRIN1, CAPS, CARD18, CCDC27, CCN5, CD1C, CD274, CD68, CERKL, CFI, CHRDL2, CHRM1, CHRNB3, CIMIP2B, CIMIP7, CLDN12, CLRN2, CNTFR, CPEB2, CREBRF, CRX, CSAG3, CST11, CTNND1, CYP26C1,
DEFA5, DLL4, DMP1, DUXB, EBF2, EDN2, EFCAB12, EFCAB3, EFCC1, ELOA2, ELOVL3, ERG, EXOC3L1, EXTL1, FAM221B, FAM228A, FGD2, FIMP1, FMN1, FNDC9, FOXF1, FOXR1, FZD8, GBP6, GOLGA4,
GON4L, GPR35, GRXCR1, GSTO2, H3C15, HBA2, HPD, HSD17B13, IL13, IL19, IL21R, IMPG2, INPP1, IQCF3, ITGA11, ITGA8, KCNK4, KLF4, KLHL26, KLK5, LAMB4, LKAAEAR1, LRATD2, LRRC25, LRRC52,
LSS, LUZP1, LY96, LYZL1, MAJIN, MEIOSIN, MIA, MPIG6B, MTNR1B, MUC1, MYBPC3, MYL1, MYMK, NAPSA, NAXE, NEUROD2, NEUROG3, NLRP6, NR0B1, NUP43, OR1C1, OR52E8, OR52L1, OR52N1, OTOR,
P2RY13, PBOV1, PCDH20, PCDH8, PCDHGA4, PDYN, PDZD9, PERM1, PGR, PHGDH, PIAS3, PLA1A, PLA2G5, PLEKHG7, PNPLA2, POTEH, PRR4, RASA3, RASA4, RDH10, RHCG, SAA4, SCRT1, SEC14L3, SEC23B,
SERPINB2, SERPINB9, SGTA, SIM1, SIX6, SLC12A3, SLC12A9, SLC22A10, SLC23A3, SLC28A3, SLC30A10, SLC39A12, SLC43A1, SMC4, SMKR1, SPATA18, SRD5A1, SRMS, STX11, SUPT20HL1, TBX1, TDRD1, TEKT1, TEX19, TLR5,
TMEM176A, TMEM235, TMEM89, TNR, TRIM50, TRPC5OS, TSPO2, TTC9B, TTLL8, UCN, UVRAG, VAMP2, VCF1, VMO1, WDFY4, ZAR1, ZBTB48, ZNF215, ZNF248, ZNF324, ZNF664-RFLNA
